Set: AA-64-WG29_10uM
Species: Homo sapiens
Database: Harmonizome dataset NIBR DRUG-seq U2OS MoA Box Gene Expression Profiles
Description: Dose=10uM, Cgs-27023, Matrix metalloproteinase inhibitor;MMP-9 (Gelatinase B) Inhibitors;Angiogenesis Inhibitors;MMP-8 (Neutrophil Collagenase) Inhibitors;MMP-2 (Gelatinase A) Inhibitors targeting MMP2, MMP8, MMP9, MMP14, MMP16, MMP11, MMP15, MMP17, MMP19, MMP23A, MMP20, MMP27, MMP28, MMP21 (Novartis, 446504)
Link: https://pubchem.ncbi.nlm.nih.gov/compound/446504
Set type: drug perturbation
Association: gene-drug perturbation associations by differential expression of gene following drug perturbation
Measurement: gene expression by RNA-seq

Increased expression (8):
RPS28, RPS15, HDAC5, SUN3, RPL27A, RPLP2, C12orf57, RPL7

Decreased expression (5):
MTCH1 JPT1 CAVIN1 CDIP1 MLXIP
